GELDANAMYCIN
Homo sapiens, PTMsigDB

Category: sites that change under a drug in P100 assays

Proteins with sites that go up (49):
- SRRM1 (serine and arginine repetitive matrix 1): S628 up; S874 up
- UMPS (uridine monophosphate synthetase): S214 up
- PCM1 (pericentriolar material 1): S93 up
- AKAP12 (A-kinase anchoring protein 12): S514 up
- SMG7 (SMG7 nonsense mediated mRNA decay factor): S781 up
- DBNL (drebrin like): S275 up
- C8orf33 (chromosome 8 open reading frame 33): T19 up
- PRP4K (pre-mRNA processing factor kinase PRP4K): Y849 up
- REEP4 (receptor accessory protein 4): S152 up
- PHLDB1 (pleckstrin homology like domain family B member 1): S419 up
- MCM2 (minichromosome maintenance complex component 2): S13 up
- NOLC1 (nucleolar and coiled-body phosphoprotein 1): S538 up
- ZNF638 (zinc finger protein 638): S605 up
- MICALL1 (MICAL like 1): S471 up
- BCLAF1 (BCL2 associated transcription factor 1): S268 up
- NPM1 (nucleophosmin 1): T199 up
- CDK2 (cyclin dependent kinase 2): Y15 up
- DDX10 (DEAD-box helicase 10): S831 up
- MICAL3 (microtubule associated monooxygenase, calponin and LIM domain containing 3): S1221 up
- CDK3 (cyclin dependent kinase 3): Y15 up
- FAM111A (FAM111 trypsin like peptidase A): S62 up
- RSL1D1 (ribosomal L1 domain containing 1): S361 up
- AHNAK (AHNAK nucleoprotein): S210 up; T5824 up
- MACF1 (microtubule actin crosslinking factor 1): S1376 up
- BCL2L12 (BCL2 like 12): S242 up
- IWS1 (interacts with SUPT6H, CTD assembly factor 1): S720 up
- DNMT1 (DNA methyltransferase 1): S143 up
- NCOR2 (nuclear receptor corepressor 2): S67 up
- RBMX2 (RNA binding motif protein X-linked 2): S188 up
- TK1 (thymidine kinase 1): S13 up
- EIF4B (eukaryotic translation initiation factor 4B): S192 up
- THRAP3 (thyroid hormone receptor associated protein 3): S248 up
- SH3BP1 (SH3 domain binding protein 1): S550 up
- SF3B1 (splicing factor 3b subunit 1): T227 up
- RAP1GAP2 (RAP1 GTPase activating protein 2): S507 up
- CACTIN (cactin, spliceosome C complex subunit): S73 up
- RBM10 (RNA binding motif protein 10): S89 up
- PIGK (phosphatidylinositol glycan anchor biosynthesis class K): S142 up
- ZNF462 (zinc finger protein 462): S1356 up
- CARHSP1 (calcium regulated heat stable protein 1): S30 up
- CDK1 (cyclin dependent kinase 1): Y15 up
- HJURP (Holliday junction recognition protein): S412 up
- IRF2BP2 (interferon regulatory factor 2 binding protein 2): S240 up
- LDB1 (LIM domain binding 1): S302 up
- HUWE1 (HECT, UBA and WWE domain containing E3 ubiquitin protein ligase 1): S3373 up
- ZCCHC24 (zinc finger CCHC-type containing 24): S65 up
- FLNA (filamin A): S1084 up
- WIZ (WIZ zinc finger): S1017 up
- MYBBP1A (MYB binding protein 1a): S1308 up

Proteins with sites that go down (53):
- ARHGEF5 (Rho guanine nucleotide exchange factor 5): S11 down
- CCDC137 (coiled-coil domain containing 137): S19 down
- RPL30 (ribosomal protein L30): S10 down
- PABIR2 (PABIR family member 2): S25 down
- PDHA1 (pyruvate dehydrogenase E1 subunit alpha 1): S232 down
- WASL (WASP like actin nucleation promoting factor): S430 down
- RBBP5 (RB binding protein 5, histone lysine methyltransferase complex subunit): S497 down
- BCL9L (BCL9 like): S116 down
- EEF2 (eukaryotic translation elongation factor 2): T57 down
- ADAR (adenosine deaminase RNA specific): S825 down
- DDX23 (DEAD-box helicase 23): S109 down
- AFF4 (ALF transcription elongation factor 4): S487 down
- CEP131 (centrosomal protein 131): S78 down
- A2A3N6: S405 down
- HNRNPA2B1 (heterogeneous nuclear ribonucleoprotein A2/B1): S201 down
- P12763: S320 down
- CNOT12 (CCR4-NOT transcription complex subunit 12): S672 down
- PKP3 (plakophilin 3): S95 down
- CASP8AP2 (caspase 8 associated protein 2): S168 down
- NCOA3 (nuclear receptor coactivator 3): S728 down
- HSF1 (heat shock transcription factor 1): S363 down
- EIF4ENIF1 (eukaryotic translation initiation factor 4E nuclear import factor 1): S670 down
- MAP4 (microtubule associated protein 4): S1010 down
- SEC61B (SEC61 translocon subunit beta): S17 down
- AKIRIN2 (akirin 2): S21 down
- RBM15 (RNA binding motif protein 15): S109 down
- MBD3 (methyl-CpG binding domain protein 3): S85 down
- PHF6 (PHD finger protein 6): S155 down
- CDK16 (cyclin dependent kinase 16): S119 down
- ALS2 (alsin Rho guanine nucleotide exchange factor ALS2): S1335 down
- UBTF (upstream binding transcription factor): S389 down
- CCNT2 (cyclin T2): S480 down
- LMNA (lamin A/C): S22 down
- SETD2 (SET domain containing 2, histone lysine methyltransferase): T2056 down
- PCBP1 (poly(rC) binding protein 1): Y183 down
- IRF2BPL (interferon regulatory factor 2 binding protein like): S659 down
- ZC3HC1 (zinc finger C3HC-type containing 1): S24 down
- NES (nestin): T315 down
- CHD4 (chromodomain helicase DNA binding protein 4): S428 down
- MAP4K4 (mitogen-activated protein kinase kinase kinase kinase 4): S900 down
- DNAJC6 (DnaJ heat shock protein family (Hsp40) member C6): S570 down
- AHSG (alpha 2-HS glycoprotein): S138 down
- MLF2 (myeloid leukemia factor 2): S238 down
- BAG6 (BAG cochaperone 6): S973 down
- USP24 (ubiquitin specific peptidase 24): S1141 down
- TMEM100 (transmembrane protein 100): S121 down
- ACIN1 (apoptotic chromatin condensation inducer 1): S838 down
- PLEC (plectin): S1732 down
- PIP5K1A (phosphatidylinositol-4-phosphate 5-kinase type 1 alpha): S458 down
- MISP (mitotic spindle positioning): S394 down
- SRGAP3 (SLIT-ROBO Rho GTPase activating protein 3): S874 down
- MZT2B (mitotic spindle organizing protein 2B): S139 down
- PTDSS1 (phosphatidylserine synthase 1): S442 down

Proteins with sites that go both ways (3):
- LMNB1 (lamin B1): S393 up; T5 down
- MARCKSL1 (MARCKS like 1): S104 down; S36 up
- SRRM2 (serine/arginine repetitive matrix 2): S2581 down; T983 down; S2702 up
